# Jc Polyomavirus Controlled Ifn-Induced GSE135833 1

Organism: Homo sapiens
Source: Enrichr library RNAseq Automatic GEO Signatures Human
Set type: genes differentially expressed between conditions of a GEO RNA-seq study

Up-regulated or higher (250):
CENPA, ACAT2, RFC3, DDX12P, ANLN, DTL, DEK, DLGAP5, TCF19, CCNF, DSN1, CDC20, LRR1, CENPQ, CPAP, FAM111B, FANCE, FIRRM, TACC3, PIMREG, MGME1, DEPDC1B, RAD54L, ASPM, CCDC15,
RFC4, CEP85, CRABP2, KNL1, CDC45, MAD2L1, FEN1, SPAG5, GTSE1, CDK2, SMC2, SLBP, TMEM97, TK1, TIMELESS, HAUS8, FANCG, KIF14, NCAPD3, DHFR, MCM5, CDC7, CKS1B, BARD1, NCAPG,
CENPN, NUP155, POLQ, ZBTB2, EXOSC2, MIS18BP1, CDCA3, NCAPG2, MCM7, CCDC138, FOXM1, UBE2C, RRM1, H3C2, FANCA, C21orf58, TOP2A, KIF22, NEIL3, RAD51, GMNN, PBK, CDCA2, BIRC5, RMI1,
DBF4B, STIL, PHF19, TRIP13, DCLRE1B, POLD3, RTTN, EME1, NUF2, KIF18A, DSCC1, WDR62, CDCA5, OIP5, EXO1, MELK, ZWINT, KIF20A, BRCA2, GINS3, FANCI, KIF2C, CENPK, POLA1, MCM10,
HROB, KIFC1, ORC1, C5orf34, CIP2A, AURKB, CENPU, TROAP, SHCBP1, DDIAS, E2F1, PKMYT1, KIF20B, SGO1, AUNIP, KNTC1, E2F8, MND1, TOPBP1, PCNA, ZNF530, NCAPH, RAD1, TYRO3, KIF15,
SKA1, CCNE2, FIGNL1, ESCO2, CEP55, CENPH, TFDP1, CENPL, TRAIP, ZNF367, CDC6, C5, POLE, SHMT1, RAD18, MCM6, TICRR, CHEK1, DNAJC9, WDR76, MYO19, TPX2, ESPL1, POC1A, FANCM,
PLK4, ATAD5, MCM4, CDC25A, CDK1, RACGAP1, DDX11, CENPO, SACK1D, HMGB2, HASPIN, MASTL, CKAP2L, CIT, H2AZ1, FBXO5, ZNF724, KIF23, CEP78, CEP128, CENPI, ZGRF1, PRR11, MMS22L, SPC24,
BUB1, PCLAF, RNASEH2A, NCAPD2, PRC1, MYBL2, RFC1, HJURP, GINS1, BRCA1, CENPF, CHAF1A, FBXO43, HELLS, PRIM1, GINS2, MCM2, KIF11, NID1, DNMT1, DONSON, FANCB, PSMC3IP, BRIP1, POLE2,
ATAD2, RFC2, CKAP2, KIF4A, LIN9, RFWD3, INCENP, CDCA8, RAD51AP1, MCM3, VRK1, IQGAP3, CCDC18, GINS4, NDC80, ERCC6L, BUB1B, RRM2, SKA3, POLA2, KIF18B, RAD54B, ARHGAP11A, BLM, MTFR2,
CLSPN, MSH2, NUSAP1, CDC25C, CCDC150, CCNA2, RFC5, EBP, TUBA5P, HMMR, WDHD1, FANCD2, GEMIN4, MSH6, MCM8, SMC4, UHRF1, DNA2, USP1, ORC6, TTK, MTBP, UBE2T, KIF24, ASF1B

Down-regulated or lower (250):
ABCA1, ABLIM1, ACAD10, ACER2, ACOT13, ADAMTS18, ALDH1L2, ALDH5A1, AMZ2, ANGEL1, ANK2, ANOS1, ANXA4, ARHGAP8, ARMCX1, ARMCX3, ARRDC4, ARSD, ASNS, ATP8B1, ATP9A, BBS9, BCAS3, BDH2, BEX2,
BHLHE40, BHLHE41, BP-21264C1.1, BTG2, CALCOCO1, CASP4, CAT, CBLB, CCND1, CCND2, CD27, CDH10, CDH6, CDKN1A, CFAP263, CLASP1, CLEC4E, CMBL, COL22A1, CPA4, CROT, CRYL1, CTD-2245F17.3, CTD-2331H12.5, CTTNBP2NL,
CYFIP2, DAB2, DCN, DDX5, DHRS7, DLG1, DNAI3, DRAM1, DUSP18, DYNC2LI1, ECHDC2, EDA2R, EFCAB13, EHD3, ENDOD1, ENTREP1, FEZ1, FHOD3, FIG4, FLRT3, GABARAPL1, GEMIN8, GLRX, GLT8D1, GPCPD1,
GPR137B, GXYLT2, HERPUD1, HES1, HES2, HMGCLL1, HSPB8, IDS, ING4, INHBA, INPP5D, IRF6, ISCU, ITGA6, KCTD4, KLHDC9, KLHL4, KLHL9, L3MBTL3, LDAF1, LIF, LMBR1L, LOX, LRRC27, LRRC31,
LRRIQ1, MAP3K7CL, MDM2, MEGF11, MEX3A, MIMS2, MMP11, MMP14, MORN4, MRAP2, MYO5B, NADSYN1, NALCN, NEDD4L, NFE2L3, NIPSNAP1, OGA, P2RX5, P4HA1, PAFAH2, PAPPA2, PCDHA10, PCDHB10, PCDHB14, PCDHB15,
PCDHB2, PCDHB3, PCDHB5, PCDHB6, PCDHGA10, PCDHGA2, PCDHGA4, PCDHGA6, PCDHGB1, PCDHGB3, PCDHGB5, PDE5A, PDGFA, PDIA3P1, PIK3IP1, PIWIL4, PLA2G4C, PLXDC2, POSTN, PPM1H, PPM1L, PRKAB1, PRKAB2, PTCHD4, PTPRM,
PYROXD2, RASGRP1, RASSF4, RESF1, RGS4, RHOBTB1, RP1, RP11-467J12.4, RPL23AP82, RPL32P29, RRAGB, RSPH3, SCN2A, SDAD1P1, SESN1, SESN3, SFXN3, SIAE, SIRT5, SLC16A9, SLC1A1, SLC2A10, SLC39A11, SLC40A1, SLC44A5,
SLC66A3, SLFN5, SPACA9, SPATA17, SPG11, ST6GAL1, ST6GAL2, STK32A, STOX2, SUGCT, SULF2, SULT1C4, SUMF1, SVIL, TAF7, TBCK, TCEANC, TCIM, TCTN1, THBD, TIGAR, TMEM144, TNFRSF10B, TNFSF4, TPP1,
TRIM22, TRNP1, TSC22D1, TSPAN31, TSPYL5, TTC39A, TTC3P1, TXNIP, UBE2H, UBXN10, UNC5CL, VIPAS39, VPS36, VPS39, VPS41, VWA5A, WDR48, YPEL2, ZFP2, ZFP28, ZKSCAN1, ZKSCAN8P1, ZMAT1, ZNF134, ZNF135,
ZNF160, ZNF285, ZNF329, ZNF337, ZNF397, ZNF404, ZNF419, ZNF426, ZNF441, ZNF471, ZNF491, ZNF528, ZNF578, ZNF596, ZNF610, ZNF616, ZNF671, ZNF737, ZNF772, ZNF816, ZNF83, ZNF841, ZNF880, ZPLD1, ZSCAN18

Study: GSE135833
